Organism: Homo sapiens
Source: Harmonizome dataset NIBR DRUG-seq U2OS MoA Box Gene Expression Profiles
Set type: drug perturbation
Association: gene-drug perturbation associations by differential expression of gene following drug perturbation
Measurement: gene expression by RNA-seq

Increased expression (140):
RPS19, HCFC1R1, RPS14, PHPT1, TMSB10, C19orf33, S100A2, C19orf81, RPS18, RPL13A, LAGE3, RPLP1, RNASEH2C, OST4, RPS27, MT1X, NENF, COX8A, RPS15, ATOX1, ROMO1, NAXE, VPS28, NAA38, TSTD1,
TMEM160, MZT2B, MIEN1, RPL28, CENPX, COX6B1, METRN, GPX1, MZT2A, MRPL13, RPS7, BAX, RPS5, RPS10, PSMB4, BLVRB, NDUFC2, URGCP-MRPS24, CISD3, FTL, RPL12, OAZ1, UQCC2, RPL37A, DNLZ,
RPL38, SYNGR1, RPS29, ANTKMT, SELENOM, GPNMB, BOLA2B, GPX4, PHLDA2, S100A6, ERG28, RPLP2, FIS1, TMEM106C, CNFN, GSTP1, PRDX1, TMEM256, MTLN, S100A4, NDUFA9, FAU, ZNF90, PFDN5, GUK1,
RPS21, A1BG, RPL7A, SH3D19, DENND10, TP53I3, LARP6, PRMT2, RPL32, RPL15, COPS6, CIB1, SERF2, FOXP1, ISG15, CIAO2B, CCL26, BLOC1S1, SCO2, C22orf39, AKR1A1, TMEM9, HIGD2A, RPSA, TMEM141,
LSM2, DDTL, C5orf46, IFI27L2, RPL39, RPS9, SPATA33, NDUFAF3, NBEAL1, RPL18, NDUFA13, NDUFB11, UBB, TMEM37, C12orf57, SELENOW, RPS4X, COMMD4, RPL35A, ATP5MC2, RPL18A, TMEM109, RPP21, TFDP1, PSMB6,
MRPL41, E2F1, MICOS13, RYR2, TSPO, RPL35, SSNA1, FKBP2, ALKBH7, CHAMP1, POLR2L, DCXR, TALDO1, CCND3, TPPP3

Decreased expression (76):
DHRS2, ACTG1, HSP90AB1, ID1, CHD4, DNAJC5, PPM1G, XPC, ANKRD11, RBM14-RBM4, ATF4, EIF3C, SKA2, NONO, SMG9, SPRED2, SRSF5, FNBP4, EWSR1, CPNE1, HNRNPD, KPNB1, KIF5B, MCM3, SUN2,
CENPF, SRSF2, DDX17, MTHFD2, PES1, DNAJA3, TPM1, DDX56, CHMP1B, SERPINH1, CDH2, SF3B3, PDIA4, PMEPA1, ZFAND3, ARMC7, RBM3, SFPQ, HNRNPA2B1, PPP1R18, TMX2, TRA2B, KCNN4, DDB2, IREB2,
KHDRBS1, PRPF19, DHX33, CDCA8, DAG1, RUVBL1, MYH9, PABPC4, MRPS18B, CDC20, RRP12, SRSF3, SNRPA, PKM, BIN3, TCOF1, HNRNPAB, ILF3, ARF1, LSM14B, TAF7, SERBP1, HMGCL, TPX2, KRT34,
ETF1

Gene set: AC-55-XA97_0.1uM
Dose=0.1uM, Brequinar, Dihydroorotate Dehydrogenase (DHODH) Inhibitors targeting DHODH (Novartis, 57030)
Link: https://pubchem.ncbi.nlm.nih.gov/compound/57030
